Gene set: CPC003 VCAP 24H-bifemelane hydrochloride-10.0
Species: Homo sapiens
Database: Enrichr library LINCS L1000 Chem Pert
Set type: genes differentially expressed after treatment with a drug or compound
Resource: https://clue.io/

Up-regulated or higher (117):
KCNA2, ALDH1L1, NASP, IDH3A, ARHGAP22, MMP2, P2RY2, HTR3A, NOX1, CROCCP3, CRBN, NPRL3, UCP3, ARHGAP19, TAPBPL, ACAA2, ADCY9, PAGR1, PTPRF, ZNF646, TNFRSF11B, MAMLD1, AOX1, PACC1, RNF167,
MVB12B, SYNRG, P2RY14, TCP10L3, CDC42EP4, RBCK1, TLE4, COPZ1, NR4A1, LIMK2, AHR, LMO4, HACL2, CDK18, GPD2, ATN1, C6orf15, MTERF4, PHKG2, HOMER2, CAPN9, ITGB1BP1, RTN3, HUS1, NPAS2,
TM6SF1, CLN8, LAP3, PGAM1, ARHGDIA, STK38, CFLAR, RELB, OAT, PGGT1B, SFRP1, AGL, COL4A3, CIB2, CEP76, IFT122, ARHGEF4, MOG, KDM4A, NRXN2, ATXN2L, CAST, LGR4, GFUS, ASMTL,
PPBP, GPR137, CCKAR, DNMT1, CCR9, ARF6, PIP, KAZALD1, PTMA, KRT5, PRAMEF11, TFEB, NPR1, COPS7B, PDK3, LDLRAP1, ABCB6, IQGAP1, SLC25A4, PRKX, APMAP, PSG3, KCNJ5, DDB1, GTPBP8,
COPS8, IER3, NUDT9, EIF2B3, STK17A, TOMM34, PRKCH, SOS2, WFDC8, ABCC5, GJB3, FLNA, TAX1BP1, IGHM, ITGA2B, P2RY13, COMMD8

Down-regulated or lower (65):
- AKR1C1 (aldo-keto reductase family 1 member C1)
- DSP (desmoplakin)
- ARHGAP35 (Rho GTPase activating protein 35)
- COL8A1 (collagen type VIII alpha 1 chain)
- LSM14A (LSM14A mRNA processing body assembly factor)
- MAN2B1 (mannosidase alpha class 2B member 1)
- ANKRD36BP2 (ankyrin repeat domain 36B pseudogene 2)
- PVRIG (PVR related immunoglobulin domain containing)
- DNAH3 (dynein axonemal heavy chain 3)
- PRB1 (proline rich protein BstNI subfamily 1)
- SATB1 (SATB homeobox 1)
- ARHGAP33 (Rho GTPase activating protein 33)
- MIIP (migration and invasion inhibitory protein)
- NTRK2 (neurotrophic receptor tyrosine kinase 2)
- CMPK1 (cytidine/uridine monophosphate kinase 1)
- TCF21 (transcription factor 21)
- SMC4 (structural maintenance of chromosomes 4)
- KCNN4 (potassium calcium-activated channel subfamily N member 4)
- ELK4 (ETS transcription factor ELK4)
- ADCY2 (adenylate cyclase 2)
- DHRS2 (dehydrogenase/reductase 2)
- ATXN7L1 (ataxin 7 like 1)
- YJU2 (YJU2 splicing factor homolog)
- RETREG2 (reticulophagy regulator family member 2)
- ZNF91 (zinc finger protein 91)
- APP (amyloid beta precursor protein)
- HBB (hemoglobin subunit beta)
- ETV6 (ETS variant transcription factor 6)
- FERMT2 (FERM domain containing kindlin 2)
- BTC (betacellulin)
- GDI2 (GDP dissociation inhibitor 2)
- ARID1A (AT-rich interaction domain 1A)
- PLXND1 (plexin D1)
- ALDH6A1 (aldehyde dehydrogenase 6 family member A1)
- RFC2 (replication factor C subunit 2)
- EVA1B (eva-1 homolog B)
- BCLAF1 (BCL2 associated transcription factor 1)
- CPNE3 (copine 3)
- FGFR2 (fibroblast growth factor receptor 2)
- STX4 (syntaxin 4)
- CGREF1 (cell growth regulator with EF-hand domain 1)
- CNTLN (centlein)
- ARPP19 (cAMP regulated phosphoprotein 19)
- ZNF83 (zinc finger protein 83)
- SKIC2 (SKI2 subunit of superkiller complex)
- ESS2 (ess-2 spliceosome associated protein)
- MAGEB2 (MAGE family member B2)
- GNA15 (G protein subunit alpha 15)
- ZNF821 (zinc finger protein 821)
- HHEX (hematopoietically expressed homeobox)
- DAXX (death domain associated protein)
- CPNE6 (copine 6)
- ATF7IP (activating transcription factor 7 interacting protein)
- ZNF862 (zinc finger protein 862)
- CFLAR (CASP8 and FADD like apoptosis regulator)
- SPP1 (secreted phosphoprotein 1)
- ENDOD1 (endonuclease domain containing 1)
- ARHGAP15 (Rho GTPase activating protein 15)
- ACTB (actin beta)
- ENG (endoglin)
- CACNA1A (calcium voltage-gated channel subunit alpha1 A)
- OTUB1 (OTU deubiquitinase, ubiquitin aldehyde binding 1)
- DPYD (dihydropyrimidine dehydrogenase)
- ACO2 (aconitase 2)
- CASP1 (caspase 1)
